Organism: Homo sapiens
Source: Enrichr library LINCS L1000 Chem Pert
Set type: genes differentially expressed after treatment with a drug or compound
Resource: https://clue.io/

Up-regulated or higher (93):
- ABCD3 (ATP binding cassette subfamily D member 3)
- ADCK2 (aarF domain containing kinase 2)
- ADH5 (alcohol dehydrogenase 5 (class III), chi polypeptide)
- AKR1C3 (aldo-keto reductase family 1 member C3)
- ALG8 (ALG8 alpha-1,3-glucosyltransferase)
- ANK1 (ankyrin 1)
- ANK2 (ankyrin 2)
- APOOL (apolipoprotein O like)
- ARHGEF3 (Rho guanine nucleotide exchange factor 3)
- ASCC3 (activating signal cointegrator 1 complex subunit 3)
- ASMTL (acetylserotonin O-methyltransferase like)
- ASRGL1 (asparaginase and isoaspartyl peptidase 1)
- BSPRY (B-box and SPRY domain containing)
- C11orf71 (chromosome 11 open reading frame 71)
- CALU (calumenin)
- CBLB (Cbl proto-oncogene B)
- CCDC59 (coiled-coil domain containing 59)
- CD40 (CD40 molecule)
- CD44 (CD44 molecule (IN blood group))
- CD7 (CD7 molecule)
- CDC40 (cell division cycle 40)
- CDC5L (cell division cycle 5 like)
- CEP104 (centrosomal protein 104)
- CLCNKB (chloride voltage-gated channel Kb)
- CMPK1 (cytidine/uridine monophosphate kinase 1)
- CNNM3 (cyclin and CBS domain divalent metal cation transport mediator 3)
- CPNE3 (copine 3)
- CRIM1 (cysteine rich transmembrane BMP regulator 1)
- DAG1 (dystroglycan 1)
- DDX19A (DEAD-box helicase 19A)
- DICER1 (dicer 1, ribonuclease III)
- DLGAP4 (DLG associated protein 4)
- DNAJC9 (DnaJ heat shock protein family (Hsp40) member C9)
- ELF5 (E74 like ETS transcription factor 5)
- EPS8 (EGFR pathway substrate 8, signaling adaptor)
- ESR1 (estrogen receptor 1)
- FOXC2 (forkhead box C2)
- GGCX (gamma-glutamyl carboxylase)
- GJB3 (gap junction protein beta 3)
- GUK1 (guanylate kinase 1)
- HLTF (helicase like transcription factor)
- HNF4G (hepatocyte nuclear factor 4 gamma)
- HNRNPA3 (heterogeneous nuclear ribonucleoprotein A3)
- HOXA10 (homeobox A10)
- HSP90B1 (heat shock protein 90 beta family member 1)
- HSPH1 (heat shock protein family H (Hsp110) member 1)
- ITGB2 (integrin subunit beta 2)
- ITPK1 (inositol-tetrakisphosphate 1-kinase)
- KCNA10 (potassium voltage-gated channel subfamily A member 10)
- KCNA2 (potassium voltage-gated channel subfamily A member 2)
- KLHL21 (kelch like family member 21)
- LDB3 (LIM domain binding 3)
- LMO4 (LIM domain only 4)
- MARF1 (meiosis regulator and mRNA stability factor 1)
- MELK (maternal embryonic leucine zipper kinase)
- MNAT1 (MNAT1 component of CDK activating kinase)
- MTCL1 (microtubule crosslinking factor 1)
- MYC (MYC proto-oncogene, bHLH transcription factor)
- NOX4 (NADPH oxidase 4)
- NPBWR2 (neuropeptides B and W receptor 2)
- NPRL3 (NPR3 like, GATOR1 complex subunit)
- NR0B1 (nuclear receptor subfamily 0 group B member 1)
- NR0B2 (nuclear receptor subfamily 0 group B member 2)
- OAS1 (2'-5'-oligoadenylate synthetase 1)
- P4HA2 (prolyl 4-hydroxylase subunit alpha 2)
- PHGDH (phosphoglycerate dehydrogenase)
- PLA2G15 (phospholipase A2 group XV)
- PMP22 (peripheral myelin protein 22)
- PODNL1 (podocan like 1)
- PPCDC (phosphopantothenoylcysteine decarboxylase)
- PPP1R7 (protein phosphatase 1 regulatory subunit 7)
- PRCP (prolylcarboxypeptidase)
- PRKCI (protein kinase C iota)
- PRNP (prion protein (Kanno blood group))
- PRPF18 (pre-mRNA processing factor 18)
- PSMA2 (proteasome 20S subunit alpha 2)
- PTK2B (protein tyrosine kinase 2 beta)
- PTMA (prothymosin alpha)
- RARB (retinoic acid receptor beta)
- RETREG2 (reticulophagy regulator family member 2)
- RHOV (ras homolog family member V)
- RNF167 (ring finger protein 167)
- SMYD3 (SET and MYND domain containing 3)
- SUB1 (SUB1 regulator of transcription)
- TADA3 (transcriptional adaptor 3)
- TAF1D (TATA-box binding protein associated factor, RNA polymerase I subunit D)
- TMEM144 (transmembrane protein 144)
- ULK2 (unc-51 like autophagy activating kinase 2)
- UTP14A (UTP14A small subunit processome component)
- ZNF10 (zinc finger protein 10)
- ZNF586 (zinc finger protein 586)
- ZNF589 (zinc finger protein 589)
- ZW10 (zw10 kinetochore protein)

Down-regulated or lower (92):
COG4, DMTF1, CEP83, ALPL, ANKRD46, ADRB3, CAPG, FXYD3, ADAM23, CYP2A7, CACYBP, COL5A1, AXIN1, TLCD3A, ACTB, HBB, TSPAN3, FEZ2, FOXG1, GTF3A, ARHGAP28, CENPS, NPAT, DSP, KAT6A,
GNAS, HDAC6, GPLD1, NNT, GATM, CREBL2, ETHE1, CHAT, SKIC2, ASCL1, DEPDC5, CES3, BICC1, CDH17, ATF6, ANKRA2, EHD1, SATB1, PTPRC, DYNLL1, GYS1, DBI, FOXD2, INHBE, DCAF11,
APRT, IARS2, ENDOU, CDH22, ATXN10, PAFAH1B3, OXA1L, PGRMC1, CMKLR1, BHLHE40, GTF2E2, EPHA3, RAB31, PPP1CA, CIAPIN1, EIF1AX, BCL10, NGRN, DAP, WASF3, GPAA1, ACO2, DEGS1, FBXO11, BZW1,
LSR, ALDH7A1, DUSP3, SINHCAF, CA4, BAHCC1, AMACR, CNOT4, ALX3, STAT5B, WASHC3, FBXL12, ARHGAP33, REEP5, SMNDC1, LDAH, CYP11A1

Gene set: CPC006 HCT116 6H-auranofin-10.0
